Organism: Homo sapiens
Source: Enrichr library HDSigDB Human 2021
Set type: gene signatures collected for Huntington's disease research
Resource: https://www.hdinhd.org/

Genes (18):
ALDH1L1, ARHGAP27, BBLN, CPSF4L, ETNPPL, FAM76A, FMOD, FXN, LAPTM5, MRPS27, PDIA6, PRKCI, PRKCZ, SLC38A5, TIMMDC1, TNC, TPP2, TRAM1

Gene set: Genes Changed In Cerebellum Of Dox Treated FRDAkd Vs WT Mice At 3 Wk GSE98790
Study: GSE98790
